# KMT2A KO MOUSE GSE24964 CREEDSID GENE 3008 DOWN

Organism: Mus musculus (genes given as human orthologs)
Source: ChEA3 benchmark signatures
Content: genes that go down after a single transcription factor is knocked out, knocked down or overexpressed (GEO study)

Genes (274):
DNAJB4, HP, DHX58, CXCL10, ADAMTS5, BICC1, SLC38A2, RIGI, MGP, MMP19, CACYBP, RSAD2, EIF1, N4BP1, IRGM, LGALS9, MRPS6, GGT5, ELMOD2, PROS1, SAMHD1, STAT1, S1PR3, H2BC4, EMC2,
CCDC80, EEIG2, CYB5R3, COMMD3, SULF2, PEG10, CLEC2D, ANGPT1, APOD, MPP1, ACAP2, THBD, USP18, FABP4, CD164, GVINP1, IFI35, PGRMC1, CREBBP, EBF1, RTP4, TAP1, AK1, CMTM3, PLA1A,
ARSB, MAN2A1, HEG1, GBP3, UBE2L6, SH3BGRL, SGPL1, XAF1, MGST1, SLC43A3, GRIA3, FAR1, IFI44L, EI24, DTX3L, ITFG1, SEMA5A, TSPAN31, ADAM23, HSPB8, COL6A2, SLC50A1, PNPT1, PCBD1, CYB5A,
MMP2, EFEMP1, EPHA7, IRF9, BMPR1A, FRK, UGT1A10, IFI44, CLDN15, PTN, RSPO2, S100A4, GC, MDM2, IFIT2, LPL, GCLC, RAB21, VPS25, CYB5B, SLC18B1, HOXC9, MNDA, SDC1, IMPACT,
B2M, DDR2, C3, BST2, ACOT2, ASCC3, SERINC1, IRF7, PARP12, PPARG, CD93, SPARCL1, IGF2R, SELENOP, PCOLCE2, PHLDA3, IL1RN, CD36, SSBP2, SLC75A1, TGFBI, NRP1, ACADM, LOX, COL6A3,
LY6E, NAAA, PSMB9, ITM2B, SPRR1A, CCL7, AP3S1, HELZ2, EPHX1, EIF2AK2, EPDR1, SP100, H3-3B, VEGFD, ARL2BP, OAS2, FSTL1, IFIT1, ADGRF5, HIPK3, LAPTM4A, LOXL3, PDGFRA, LCN2, NFIA,
SLC66A3, ADAR, ZC2HC1A, HOXC8, COL6A1, BGN, GALK2, PTEN, CD53, SPTLC2, ASPN, PDIA3, SMARCA2, COX18, FOXC1, ARHGDIB, MME, COL3A1, PCSK6, DCXR, THBS2, PARP14, GRN, SFRP2, GBP2,
TUG1, PLPP3, PIK3R1, SLC5A3, CSF1, MYD88, IDH1, SERINC3, SPP1, PARP11, CASK, IFNGR1, SLC25A17, FNDC3A, DVL3, HERC6, GBP7, PKD2, SHISA5, SNAI2, GNAQ, CYP1B1, PRELP, GPX8, TAPBP,
GAS1, GNS, CCNG1, EMC7, LBP, ADAMTS1, LGALS3BP, SAA3P, PRRX1, ZDHHC4, COBLL1, ANXA8, ERBIN, GSTM1, APLP2, TOR1AIP1, LIPA, PRKAR1A, PTPN14, FGF2, OGN, TRAFD1, STAT2, EHD2, RGMB,
COX6C, AOC3, PYHIN1, ATP6V0A1, SPARC, HOXC6, JPT2, NPC2, VCAN, DLG5, FST, IFIT3, XDH, ENPEP, SAMD9L, CST3, MEDAG, CPQ, AEBP1, CCL5, BMAL2, IFITM2, DDX5, IFIH1, RBPMS,
AHNAK2, TOR3A, AGT, USP25, IFITM3, TLR3, PLIN4, AGA, OAS3, CD80, MASP1, DDX6, RNF213, PCOLCE, HSD17B11, H1-2, ITIH2, PDGFRB, OSMR, CAVIN1, RIN2, CASP8, FMR1, MAT2A
